Organism: Homo sapiens
Source: Harmonizome dataset LINCS L1000 CMAP Signatures of Differentially Expressed Genes for Small Molecules
Set type: small molecule perturbation
Association: gene-small molecule associations by differential expression of gene following small molecule perturbation
Measurement: gene expression by L1000 assay

Increased expression (123):
FOSL2, MIR22HG, PHLDA1, AREG, KLF7, SERPINE1, SLC2A1, DDIT4, TLE1, ADGRF5, JAG1, CEBPB, DUSP1, THBD, MT1E, TCIM, ZFP36, STC1, KLF6, MT2A, SIK1, KLF4, PER1, F3, IER3,
GRB10, CHIC2, CD55, GADD45B, 1060P11.3, TRIB1, BNIP3, EGR2, G0S2, EGLN3, JUNB, CPM, GRB7, NDRG1, TMEM45A, RIOK3, XIST, F2R, FOSB, LAMC2, KLF9, HERPUD1, NEDD9, ICAM1, SMURF1,
MXI1, PLAT, MT1HL1, BNIP3L, TM4SF1, GEM, TNFRSF12A, TGIF1, MT1G, PHLDA2, TNFAIP3, ELL2, KYNU, HK2, MCL1, TRIB3, JUN, BHLHE40, RNMT, MT1X, EFNA1, IER2, EGR3, FILIP1L, PFKFB3,
NT5E, DUSP5, HBEGF, DUSP6, ARHGEF2, KDM3A, NR4A1, ETS2, LAMB3, HILPDA, CCN2, PSMD2, PPP1R15A, NR4A2, GSDME, PLAU, LIF, SLC2A3, SMAD3, JUND, DDIT3, ZFP36L1, RAB38, MAFF, VEGFA,
FOXO1, MT1H, CCN1, EGR1, CDKN1A, FOXO3, KLHL24, ADM, BTG2, F2RL1, NFIL3, FOSL1, NPC1, FHL2, ABCG1, SLC6A8, MT1F, ATF3, MBNL2, SPRY4, MSX1, UPP1, SLC16A3

Decreased expression (41):
ATP6V0E2, BAMBI, BASP1, BIRC5, CCNA2, CD24, CDC25A, CDC25B, CDKN3, CEBPA, CFB, CFD, CLU, DBI, DHCR24, EPB41L3, EPHA3, HMGB3, HSPA1A, HSPA8, IGKV1-5, IGLV2-23, INPP4B, JCHAIN, KIF20A,
LEPR, LMNB1, LTF, PCP4, PTTG1, PXMP2, RPA2, RRM2, SKP2, SLC4A4, SORL1, SOX11, TARP, TOP2A, TSPAN8, ZWINT

Gene set: BRD-K78385490_-666_HEPG2_6.0_h_10.0_um
